Organism: Homo sapiens
Source: Harmonizome dataset LINCS L1000 CMAP CRISPR Knockout Consensus Signatures
Set type: gene perturbation
Association: gene-gene associations by differential expression of gene A following perturbation of gene B
Measurement: gene expression by L1000 assay

Increased expression (250):
ASS1, CA2, SERINC5, GREM1, ADM, SPINT2, EPCAM, COL11A1, S100A10, ADI1, ZNF395, CEACAM6, NUSAP1, PLAAT3, AEBP1, S100A8, ADIRF, COMP, COL10A1, SPINK1, AMDHD2, NVL, SLC3A1, COXFA4L2, MAFB,
S100A9, JCHAIN, SH3YL1, LSM5, MAPKAPK5, NID2, SCGB2A1, CST1, TFRC, EGR1, PCK2, SLC2A3, SULF1, RGCC, FZD5, S100A12, SEMA3C, EZR, MYO1B, PLS1, CD93, RGS16, SLC4A4, SCGB2A2, RHOB,
CD55, DIO1, CLDN7, IFI30, SLC7A7, KCNJ15, PPP3CA, AHNAK, SELENBP1, PCOLCE2, MMP3, CHST15, CDH11, PLS3, SCGB1D2, S100A4, CAMK2N1, AQP3, DSP, RGS5, ANGPTL2, CTSV, DEFB1, MICAL2, NDNF,
SERPINI1, JUP, MTCL1, MORC4, SLC38A2, CHN2, UBE3B, RNF128, COBLL1, RREB1, EIF2S3, SET, MIR22HG, PHLDA2, HSD11B2, THBD, INHBA, F2RL1, SFRP4, SMC1A, NDRG1, CLC, STK10, FCER1G, STC1,
CD44, ARG1, CRISP3, CXADR, GRB7, HOXC10, AMIGO2, LRRC15, ARSL, RRM2, FBP1, CPA3, SLC6A8, FA2H, CDH1, HSPA2, IVNS1ABP, ASNS, STEAP1, ACVR1B, MMP9, XIC, NR4A2, ANKS1B, MYO1D,
TUFT1, MMP11, MAN2A1, HLA-DRA, FCGBP, MNDA, AFF1, SDC1, PDZK1IP1, DEGS1, HK2, CCNB1, MAP7, FBXO28, NQO2, KRT19, SYCP2, UBA1, GARS1, SCAF11, TOX3, AGTR1, PLAAT4, KDM6A, MCAM,
MFAP5, ITGA5, RUNX1, JOSD1, ENAH, RNF11, CALD1, RXYLT1, SLC39A8, RXRA, GAS6, ALDOB, MPZL2, CYB5A, ZNF331, CTNNAL1, DDX21, LCN2, USP15, ABCG2, GNPTAB, CST4, TCN1, MMP13, SPINT1,
GPRC5A, ELANE, ECM2, CA12, CTBP2, DEFA4, PI3, SLC7A8, LEF1, DEPTOR, SLC1A1, DPP4, CITED2, CYP27B1, CES3, CSGALNACT1, ANGPT2, DDX10, BPGM, BAMBI, SERINC1, KCNS3, CX3CR1, WIPF1, PRPF4,
ACLY, XPO7, HIC2, P2RX4, S100A2, CD99, VAMP8, PTPRG, CRISPLD2, NKX3-1, RSL1D1, PLAU, RAB6A, FXYD2, KLF11, ADCY9, PRRG1, CTSK, PRTN3, SHC1, LIMA1, PRDX2, GJA1, INA, LGALS4,
ST14, RBM47, XK, ARCN1, GALNT10, MYOF, RCAN1, SPON2, KRT8, SLC2A1, SLC25A13, TNFRSF21, PBLD, GSR, STX3, IGLL1, IARS2, APLP2, BPI, MUC1, FNBP1, KRT18, SARS1, ST3GAL1, BICC1

Decreased expression (250):
MYBPC1 RPS4Y1 DLK1 EIF1AY GABRP FABP7 GNAS TXNDC9 TTN NFKBIE CKM SRPX SPAG16 CHI3L2 MT1E KDM5D SRC TUBA1A FMO2 ZNF589 SYNM SERPINA3 PLAGL1 MYB MYL1
LGALS1 ATP1A2 ST6GALNAC2 ALOX15B PROM1 TNNC1 LCP1 PTPRN2 ACSL3 FSTL1 KLHL41 A2M WIF1 MEF2C MB RNF167 ICAM2 NES COL4A6 DYNLL1 HOPX ACTA1 ELOVL2 CCL21 ASCL1
SDC3 MT1HL1 MYL2 PNMA2 CDH2 TFPI FXYD6 SLC38A1 TUBB2B SIRT3 CHRDL1 PADI2 MT1F FBN2 ID1 MT1H PEG3 CCL19 NIBAN1 OXTR RARRES1 PITX3 NSDHL PCP4 LGALS13
IKZF1 TLE4 MGLL RELB NAMPT PSMB8 DDX3Y COQ8A ENO3 RFC5 PRMT1 CCL18 MFF TMEM100 FZD6 CXCL13 MT1G F3 TNNC2 SYT11 CAPN6 RTN2 C7 KIF14 FAM171A1
TSPYL4 SASH1 SLC75A1 CLDN10 DMD SRGN NFIB TNNT1 HSPA1A MYOZ1 SCGB1A1 PBX1 HMG20B CYP27A1 CD70 PPIF EMID1 LYPD1 SOX10 MYOT FHL1 PRR7 FGG MS4A1 IFI44L
CD151 ADAMDEC1 HSPB6 LSM1 PLAT CAVIN2 ANXA5 HPGD ARMCX1 PAK3 SPIB FXYD1 COL4A3 TRPS1 CLASP1 LGALS3BP TMEM176A RELN RYR3 FGA AKAP7 MT1X S100B RAMP1 SPATS2L
ZBTB18 CD200 ABCA1 PLCB1 KCTD14 GPX3 APOD CSRP3 ENTREP1 XPNPEP1 ADGRL2 SHFL SLC25A11 THYN1 IL17RB NPY CLIP3 TCEAL9 TNFAIP3 FAM107A GPRC5B OLFM1 SFRP1 PRKCB EFNB2
MLF1 NSL1 TPM3 LYVE1 FLOT2 CEP15 MOXD1 DPP6 GPM6B PYGB IER5 TNNI1 RPA3 ROPN1B CRLF1 FANCL TIPRL CRNN DES TCAP LRIG1 ACOX3 NQO1 KDELR3 CHI3L1
HAMP SEMA4C CDC42EP4 SRD5A1 SORBS1 SS18L2 TGM2 SPRY2 ARHGAP26 MZT2A IKBKE MYL6B SIM2 CCL20 BLTP2 NEBL IFIT2 SUB1 ALDH1A3 PUF60 FNTA DDX11 F2R ITM2A BASP1
NR2F2 KYAT3 MARCO TNFAIP8 FBLN5 OGG1 MAGED1 SERPINB9 VOPP1 DNPH1 C1QA CRMP1 LRRC17 PCNA TRIP10 TICAM1 IL33 SLC15A2 FGL1 ST3GAL5 PLD3 COX5B TNNI2 NDRG2 CYP1B1

Gene set: KCTD8
potassium channel tetramerization domain containing 8.  (NCBI Entrez Gene Database, 386617)
Link: https://ncbi.nlm.nih.gov/gene/386617
